Organism: Homo sapiens
Source: Harmonizome dataset Tahoe Therapeutics Tahoe 100M Perturbation Atlas
Set type: drug perturbation
Association: gene-drug perturbation associations by differential expression of gene following drug perturbation
Measurement: gene expression by RNA-seq

Increased expression (100):
PLOD2, GBE1, NDRG1, AKAP12, SLIT2, NAV2, GOLGB1, FN1, FAM107B, FTH1, NFATC2, PALM2AKAP2, INTS6, MYH9, DST, PHACTR1, ZSWIM6, HIVEP2, ASAP1, ZNF841, LDHA, ANXA1, MLF1, ACTG1, TRIO,
RND3, SPTAN1, FLNA, PDLIM5, PICALM, DTNA, ANKRD28, ABL2, ETS1, TLE4, LAMC1, VEGFA, ASPH, ATXN1, EXT1, SMAD3, PODXL, NPM1, MSN, KTN1, HSP90AB1, NEDD4L, ZNF432, RPS2, LOC112694756,
SPTBN1, ACTN1, POTEF, ABTB2, RFX3, EIF4G1, FNIP1, THSD4, CD44, MBNL2, ANO6, CEMIP2, ITGA2, BRD2, ERRFI1, EEF1A1, SDK1, KDM4C, HNRNPA1, ARIH1, KLF12, SEPTIN9, SPOCK1, PPP1R15A, EEF2,
ARFGEF3, APP, SLC2A3, MCL1, AKAP13, ANKRD33B, ITPR1, FARP1, FMNL2, NDUFAF6, VCL, MBNL1, RPL7, LOX, SIPA1L1, EIF4G2, SEMA5A, MYO1E, AGAP1, IQGAP1, KPNA4, PCBP2, ANO4, PRKDC, SET

Decreased expression (100):
- SERPINE1 (serpin family E member 1)
- HLA-B (major histocompatibility complex, class I, B)
- HSPA5 (heat shock protein family A (Hsp70) member 5)
- FTL (ferritin light chain)
- UGCG (UDP-glucose ceramide glucosyltransferase)
- NAMPT (nicotinamide phosphoribosyltransferase)
- DLG1 (discs large MAGUK scaffold protein 1)
- TXNRD1 (thioredoxin reductase 1)
- B4GALT5 (beta-1,4-galactosyltransferase 5)
- PTMA (prothymosin alpha)
- NALF1 (NALCN channel auxiliary factor 1)
- IGFBP3 (insulin like growth factor binding protein 3)
- DEK (DEK proto-oncogene)
- SULF1 (sulfatase 1)
- YWHAB (tyrosine 3-monooxygenase/tryptophan 5-monooxygenase activation protein beta)
- TOP2A (DNA topoisomerase II alpha)
- ARF4 (ARF GTPase 4)
- RPL35A (ribosomal protein L35a)
- PDIA3 (protein disulfide isomerase family A member 3)
- HSP90B1 (heat shock protein 90 beta family member 1)
- IFI6 (interferon alpha inducible protein 6)
- CALR (calreticulin)
- POSTN (periostin)
- TUBB (tubulin beta class I)
- HMGB1 (high mobility group box 1)
- B2M (beta-2-microglobulin)
- PLCB4 (phospholipase C beta 4)
- RTN4 (reticulon 4)
- TMEM178B (transmembrane protein 178B)
- MARCKS (myristoylated alanine rich protein kinase C substrate)
- ARFGEF2 (ARF guanine nucleotide exchange factor 2)
- KPNB1 (karyopherin subunit beta 1)
- TMEM41B (transmembrane protein 41B)
- HLA-A (major histocompatibility complex, class I, A)
- BASP1 (brain abundant membrane attached signal protein 1)
- KLF7 (KLF transcription factor 7)
- F3 (coagulation factor III, tissue factor)
- PLIN2 (perilipin 2)
- SEC61A1 (SEC61 translocon subunit alpha 1)
- SF3B2 (splicing factor 3b subunit 2)
- SLC12A8 (solute carrier family 12 member 8)
- MYL12B (myosin light chain 12B)
- TMSB10 (thymosin beta 10)
- TPT1 (tumor protein, translationally-controlled 1)
- CSE1L (chromosome segregation 1 like)
- LIMA1 (LIM domain and actin binding 1)
- FAR1 (fatty acyl-CoA reductase 1)
- IER3 (immediate early response 3)
- FNDC3B (fibronectin type III domain containing 3B)
- TGFB2 (transforming growth factor beta 2)
- KHDRBS1 (KH RNA binding domain containing, signal transduction associated 1)
- CTSD (cathepsin D)
- RPS8 (ribosomal protein S8)
- MAP4K5 (mitogen-activated protein kinase kinase kinase kinase 5)
- SNX4 (sorting nexin 4)
- CAPZA1 (capping actin protein of muscle Z-line subunit alpha 1)
- ARPC5 (actin related protein 2/3 complex subunit 5)
- ATP13A3 (ATPase 13A3)
- SETD5 (SET domain containing 5)
- PFN1 (profilin 1)
- ELL2 (elongation factor for RNA polymerase II 2)
- ANKRD10 (ankyrin repeat domain 10)
- CCBE1 (collagen and calcium binding EGF domains 1)
- RPLP2 (ribosomal protein lateral stalk subunit P2)
- ZEB2 (zinc finger E-box binding homeobox 2)
- GRAMD2B (GRAM domain containing 2B)
- ZNF292 (zinc finger protein 292)
- TNPO1 (transportin 1)
- PPME1 (protein phosphatase methylesterase 1)
- USP3 (ubiquitin specific peptidase 3)
- NUCKS1 (nuclear casein kinase and cyclin dependent kinase substrate 1)
- HIF1A (hypoxia inducible factor 1 subunit alpha)
- HSPD1 (heat shock protein family D (Hsp60) member 1)
- CXCL8 (C-X-C motif chemokine ligand 8)
- RPS24 (ribosomal protein S24)
- SCAF11 (SR-related CTD associated factor 11)
- SLC25A36 (solute carrier family 25 member 36)
- BIRC6 (baculoviral IAP repeat containing 6)
- RPL23 (ribosomal protein L23)
- MYLK (myosin light chain kinase)
- RNF144B (ring finger protein 144B)
- RAI1 (retinoic acid induced 1)
- RBMS3 (RNA binding motif single stranded interacting protein 3)
- SMC4 (structural maintenance of chromosomes 4)
- IBTK (inhibitor of Bruton tyrosine kinase)
- EIF5B (eukaryotic translation initiation factor 5B)
- SREK1 (splicing regulatory glutamic acid and lysine rich protein 1)
- SRPK2 (SRSF protein kinase 2)
- SCD (stearoyl-CoA desaturase)
- ZFP36L1 (ZFP36 like 1 zinc finger CCCH-type)
- ARL6IP1 (ARL6 interacting reticulophagy regulator 1)
- NUP214 (nucleoporin 214)
- YWHAE (tyrosine 3-monooxygenase/tryptophan 5-monooxygenase activation protein epsilon)
- CCAR1 (cell division cycle and apoptosis regulator 1)
- UFM1 (ubiquitin fold modifier 1)
- CCDC14 (coiled-coil domain containing 14)
- NPEPPS (aminopeptidase puromycin sensitive)
- RAB6A (RAB6A, member RAS oncogene family)
- RUNX2 (RUNX family transcription factor 2)
- ZMYM2 (zinc finger MYM-type containing 2)

Set: AZD-8055_J82
AZD-8055 perturbation in J82 cell line (Tahoe Therapeutics)
